Set: LJP005 MCF10A 24H-PF-477736-10
Species: Homo sapiens
Database: Enrichr library LINCS L1000 Chem Pert
Set type: genes differentially expressed after treatment with a drug or compound
Resource: https://clue.io/

Up-regulated or higher (159):
HOPX, NR4A2, PRAF2, OAS1, RSRP1, FAS, CFD, BTG2, KRT15, ZMAT3, KLK7, MAN2B1, CD55, NEAT1, MSLN, RARRES1, GLRX, CXADR, FOLR1, SYNGR2, AREG, SLC1A1, FDPS, RGS2, NEFL,
LDOC1, IRF7, DDB2, PNRC1, FGFR2, GRN, CLDN10, WDR45, STAT1, S100A14, CLDN7, HAL, CEACAM6, EGR1, VCAN, IFI6, RBM47, MUC1, ASS1, COL5A2, SEL1L3, POSTN, WBP1L, H2BC6, GCNT3,
ARMCX2, PEX11A, ISG15, IFITM1, CFB, CAPN1, TMPRSS3, RHOF, BTG1, ORAI3, NUPR1, ISG20, H2BC5, SP110, RPS21, KLK11, RAB11FIP1, LDLR, AQP3, CCND1, DUSP4, VWA5A, MAGED2, SULT1A1, PPL,
AVPI1, YPEL5, SCD, H2BC12, FDXR, AHNAK2, EFNA1, H1-2, TST, ATF3, CHI3L1, IFI44, ADGRG1, MSMO1, SELENBP1, VAMP8, IFIH1, C1orf116, IFIT1, KRT8, GJA1, MXRA5, SFTPA2, GSTZ1, HERC6,
DCN, GLS, NCF2, BEX1, CRYAB, LXN, TSC22D3, SLC2A3, TRIM29, CDKN1A, DEFB1, SLC67A1, TENT5A, EPS8L2, ZNF331, TM7SF2, IGBP1, RAB25, SLC7A7, HOXD1, FOSB, COL1A1, RGS1, NMRK1, FNBP1,
SCNN1A, PDCD4, HMGCS1, H2BC12L, CYP4B1, H2AC6, RPS27L, SPATA20, KLK10, TOB1, NIPSNAP1, TRIM22, HPGD, KRT19, ISCU, CARMIL1, IDI1, IFIT3, CITED2, TP53I3, DSP, IFI27, RFX5, BCAS3, SLC6A14,
TMT1A, DHCR24, VAT1, APOD, KRT23, IFI44L, ARMCX6, CRABP2, MX1

Down-regulated or lower (112):
- FEN1 (flap structure-specific endonuclease 1)
- VLDLR (very low density lipoprotein receptor)
- GINS2 (GINS complex subunit 2)
- GINS1 (GINS complex subunit 1)
- RRM2 (ribonucleotide reductase regulatory subunit M2)
- DCK (deoxycytidine kinase)
- POLE2 (DNA polymerase epsilon 2, accessory subunit)
- LMNB2 (lamin B2)
- BIRC5 (baculoviral IAP repeat containing 5)
- MAP4K4 (mitogen-activated protein kinase kinase kinase kinase 4)
- RFC5 (replication factor C subunit 5)
- GRIA2 (glutamate ionotropic receptor AMPA type subunit 2)
- OIP5 (Opa interacting protein 5)
- HLA-DQA1 (major histocompatibility complex, class II, DQ alpha 1)
- NRIP1 (nuclear receptor interacting protein 1)
- CCN1 (cellular communication network factor 1)
- AKR1B1 (aldo-keto reductase family 1 member B)
- PRIM1 (DNA primase subunit 1)
- PDLIM3 (PDZ and LIM domain 3)
- CDC25A (cell division cycle 25A)
- MYO10 (myosin X)
- RFC3 (replication factor C subunit 3)
- CACYBP (calcyclin binding protein)
- DBF4 (DBF4-CDC7 kinase regulatory subunit)
- SKP2 (S-phase kinase associated protein 2)
- MAD2L1 (mitotic arrest deficient 2 like 1)
- CDCA4 (cell division cycle associated 4)
- MCM2 (minichromosome maintenance complex component 2)
- AKR1C2 (aldo-keto reductase family 1 member C2)
- MCM3 (minichromosome maintenance complex component 3)
- CCNF (cyclin F)
- DCLRE1C (DNA cross-link repair 1C)
- SERPINE2 (serpin family E member 2)
- SOBP (sine oculis binding protein homolog)
- PSAT1 (phosphoserine aminotransferase 1)
- FBXO5 (F-box protein 5)
- F3 (coagulation factor III, tissue factor)
- SMC4 (structural maintenance of chromosomes 4)
- MCM10 (minichromosome maintenance 10 replication initiation factor)
- MCM5 (minichromosome maintenance complex component 5)
- MIS18A (MIS18 kinetochore protein A)
- IFRD2 (interferon related developmental regulator 2)
- ATAD2 (ATPase family AAA domain containing 2)
- ASF1B (anti-silencing function 1B histone chaperone)
- ZNF22 (zinc finger protein 22)
- MEX3D (mex-3 RNA binding family member D)
- CENPA (centromere protein A)
- UBR7 (ubiquitin protein ligase E3 component n-recognin 7)
- RAD51 (RAD51 recombinase)
- HK2 (hexokinase 2)
- ATP1B1 (ATPase Na+/K+ transporting subunit beta 1)
- MCM4 (minichromosome maintenance complex component 4)
- RAD51AP1 (RAD51 associated protein 1)
- EZH2 (enhancer of zeste 2 polycomb repressive complex 2 subunit)
- RFC4 (replication factor C subunit 4)
- RRP1B (ribosomal RNA processing 1B)
- TMEM97 (transmembrane protein 97)
- SFRP1 (secreted frizzled related protein 1)
- FBXO11 (F-box protein 11)
- POLR3K (RNA polymerase III subunit K)
- HMGA2 (high mobility group AT-hook 2)
- FOSL1 (FOS like 1, AP-1 transcription factor subunit)
- CXCL8 (C-X-C motif chemokine ligand 8)
- LEF1 (lymphoid enhancer binding factor 1)
- CRIM1 (cysteine rich transmembrane BMP regulator 1)
- CCNE2 (cyclin E2)
- TMEM158 (transmembrane protein 158)
- PLK1 (polo like kinase 1)
- TNC (tenascin C)
- CEP55 (centrosomal protein 55)
- RBP1 (retinol binding protein 1)
- YKT6 (YKT6 vesicular SNARE protein)
- ANP32E (acidic nuclear phosphoprotein 32 family member E)
- SPC25 (SPC25 component of NDC80 kinetochore complex)
- TIPIN (TIMELESS interacting protein)
- NEK2 (NIMA related kinase 2)
- NT5E (5'-nucleotidase ecto)
- MCAM (melanoma cell adhesion molecule)
- CASP8AP2 (caspase 8 associated protein 2)
- RFC2 (replication factor C subunit 2)
- CENPU (centromere protein U)
- TMPO (thymopoietin)
- CDKN2C (cyclin dependent kinase inhibitor 2C)
- CDC45 (cell division cycle 45)
- LMNB1 (lamin B1)
- RANBP1 (RAN binding protein 1)
- TGFBI (transforming growth factor beta induced)
- NIBAN1 (niban apoptosis regulator 1)
- RAD23B (RAD23 nucleotide excision repair protein B)
- PHGDH (phosphoglycerate dehydrogenase)
- DTL (denticleless E3 ubiquitin protein ligase adapter)
- CDC6 (cell division cycle 6)
- PBK (PDZ binding kinase)
- MSH6 (mutS homolog 6)
- HJURP (Holliday junction recognition protein)
- ADH5 (alcohol dehydrogenase 5 (class III), chi polypeptide)
- POLE (DNA polymerase epsilon, catalytic subunit)
- CCNA2 (cyclin A2)
- DONSON (DNA replication fork stabilization factor DONSON)
- COL15A1 (collagen type XV alpha 1 chain)
- LGR5 (leucine rich repeat containing G protein-coupled receptor 5)
- IGFBP7 (insulin like growth factor binding protein 7)
- SERPINE1 (serpin family E member 1)
- NCAPG2 (non-SMC condensin II complex subunit G2)
- MELK (maternal embryonic leucine zipper kinase)
- PLK4 (polo like kinase 4)
- COL4A2 (collagen type IV alpha 2 chain)
- LBR (lamin B receptor)
- WNT5A (Wnt family member 5A)
- AURKB (aurora kinase B)
- DSCC1 (DNA replication and sister chromatid cohesion 1)
- MCM6 (minichromosome maintenance complex component 6)
